Set: BRD-K51662849_-666_MCF7_6.0_h_10.0_um
Species: Homo sapiens
Database: Harmonizome dataset LINCS L1000 CMAP Signatures of Differentially Expressed Genes for Small Molecules
Set type: small molecule perturbation
Association: gene-small molecule associations by differential expression of gene following small molecule perturbation
Measurement: gene expression by L1000 assay

Increased expression (38):
- NRN1 (neuritin 1)
- SERPINA3 (serpin family A member 3)
- NME4 (NME/NM23 nucleoside diphosphate kinase 4)
- MYO6 (myosin VI)
- DUSP1 (dual specificity phosphatase 1)
- SLC35A3 (solute carrier family 35 member A3)
- CPB1 (carboxypeptidase B1)
- HS3ST1 (heparan sulfate-glucosamine 3-sulfotransferase 1)
- TNFSF10 (TNF superfamily member 10)
- CAPN7 (calpain 7)
- TXNIP (thioredoxin interacting protein)
- KDM3A (lysine demethylase 3A)
- PRAME (PRAME nuclear receptor transcriptional regulator)
- ALDH1A1 (aldehyde dehydrogenase 1 family member A1)
- MTCL1 (microtubule crosslinking factor 1)
- ID2 (inhibitor of DNA binding 2)
- RRP8 (ribosomal RNA processing 8)
- LDHB (lactate dehydrogenase B)
- TPD52L2 (TPD52 like 2)
- KCNJ16 (potassium inwardly rectifying channel subfamily J member 16)
- G0S2 (G0/G1 switch 2)
- PIGB (phosphatidylinositol glycan anchor biosynthesis class B)
- VTCN1 (V-set domain containing T cell activation inhibitor 1)
- POLD4 (DNA polymerase delta 4, accessory subunit)
- TFPI (tissue factor pathway inhibitor)
- PDLIM5 (PDZ and LIM domain 5)
- LOX (lysyl oxidase)
- MAFB (MAF bZIP transcription factor B)
- CCDC92 (coiled-coil domain containing 92)
- HBD (hemoglobin subunit delta)
- 1060P11.3
- VAV3 (vav guanine nucleotide exchange factor 3)
- PERP (p53 apoptosis effector related to PMP22)
- CD58 (CD58 molecule)
- NOX4 (NADPH oxidase 4)
- NUP98 (nucleoporin 98 and 96 precursor)
- TRBC1 (T cell receptor beta constant 1)
- LTF (lactotransferrin)

Decreased expression (28):
- ATF3 (activating transcription factor 3)
- CDKN2A (cyclin dependent kinase inhibitor 2A)
- GPM6B (glycoprotein M6B)
- EIF4A1 (eukaryotic translation initiation factor 4A1)
- STAB1 (stabilin 1)
- FCGBP (Fc gamma binding protein)
- DHRS7 (dehydrogenase/reductase 7)
- EIF5 (eukaryotic translation initiation factor 5)
- PEG10 (paternally expressed 10)
- TENT4A (terminal nucleotidyltransferase 4A)
- ARHGDIA (Rho GDP dissociation inhibitor alpha)
- CYP4B1 (cytochrome P450 family 4 subfamily B member 1)
- NFATC2IP (nuclear factor of activated T cells 2 interacting protein)
- SYBU (syntabulin)
- PPP2R5E (protein phosphatase 2 regulatory subunit B'epsilon)
- CCND1 (cyclin D1)
- RNF167 (ring finger protein 167)
- IGHD (immunoglobulin heavy constant delta)
- CDKN1B (cyclin dependent kinase inhibitor 1B)
- SRD5A1 (steroid 5 alpha-reductase 1)
- LDLR (low density lipoprotein receptor)
- IGF1 (insulin like growth factor 1)
- FLNA (filamin A)
- SLC39A6 (solute carrier family 39 member 6)
- LPCAT1 (lysophosphatidylcholine acyltransferase 1)
- TPBG (trophoblast glycoprotein)
- ISLR (immunoglobulin superfamily containing leucine rich repeat)
- SNX7 (sorting nexin 7)
